BRD-A13122391_16-HYDROXYTRIPTOLIDE_HEPG2_6.0_h_0.08_um
Homo sapiens, Harmonizome dataset LINCS L1000 CMAP Signatures of Differentially Expressed Genes for Small Molecules

Set type: small molecule perturbation
Association: gene-small molecule associations by differential expression of gene following small molecule perturbation
Measurement: gene expression by L1000 assay

Increased expression (66):
- 1060P11.3
- ACP3 (acid phosphatase 3)
- ADA2 (adenosine deaminase 2)
- ADH5 (alcohol dehydrogenase 5 (class III), chi polypeptide)
- ALDH5A1 (aldehyde dehydrogenase 5 family member A1)
- ANGPTL2 (angiopoietin like 2)
- ANPEP (alanyl aminopeptidase, membrane)
- APLP2 (amyloid beta precursor like protein 2)
- ARL4C (ARF like GTPase 4C)
- BEX4 (brain expressed X-linked 4)
- CEP15 (centrosomal protein 15)
- CEP70 (centrosomal protein 70)
- CFB (complement factor B)
- CHODL (chondrolectin)
- COL1A2 (collagen type I alpha 2 chain)
- COL3A1 (collagen type III alpha 1 chain)
- CPB1 (carboxypeptidase B1)
- CRABP2 (cellular retinoic acid binding protein 2)
- DHRS3 (dehydrogenase/reductase 3)
- DOK5 (docking protein 5)
- DPP4 (dipeptidyl peptidase 4)
- DPYSL3 (dihydropyrimidinase like 3)
- EXPH5 (exophilin 5)
- H1-2 (H1.2 linker histone, cluster member)
- HLA-DQA1 (major histocompatibility complex, class II, DQ alpha 1)
- HLA-DQB1 (major histocompatibility complex, class II, DQ beta 1)
- HTATIP2 (HIV-1 Tat interactive protein 2)
- IDH2 (isocitrate dehydrogenase (NADP(+)) 2)
- IGFBP2 (insulin like growth factor binding protein 2)
- IGFBP5 (insulin like growth factor binding protein 5)
- ISYNA1 (inositol-3-phosphate synthase 1)
- ITM2A (integral membrane protein 2A)
- KCNJ2 (potassium inwardly rectifying channel subfamily J member 2)
- LDOC1 (LDOC1 regulator of NFKB signaling)
- MAMLD1 (mastermind like domain containing 1)
- MDFIC (MyoD family inhibitor domain containing)
- MDK (midkine)
- MEIS2 (Meis homeobox 2)
- MME (membrane metalloendopeptidase)
- MN1 (MN1 proto-oncogene, transcriptional regulator)
- MSN (moesin)
- NLRP2 (NLR family pyrin domain containing 2)
- NMU (neuromedin U)
- NREP (neuronal regeneration related protein)
- PECAM1 (platelet and endothelial cell adhesion molecule 1)
- PGK1 (phosphoglycerate kinase 1)
- PTGS1 (prostaglandin-endoperoxide synthase 1)
- RAPGEF5 (Rap guanine nucleotide exchange factor 5)
- RBP1 (retinol binding protein 1)
- S100A8 (S100 calcium binding protein A8)
- SCNN1A (sodium channel epithelial 1 subunit alpha)
- SERPINA3 (serpin family A member 3)
- SERPINE2 (serpin family E member 2)
- SH3BGRL (SH3 domain binding glutamate rich protein like)
- SNX10 (sorting nexin 10)
- SPARC (secreted protein acidic and cysteine rich)
- STC1 (stanniocalcin 1)
- TMEM158 (transmembrane protein 158)
- TNFSF10 (TNF superfamily member 10)
- TP53I3 (tumor protein p53 inducible protein 3)
- TRIB2 (tribbles pseudokinase 2)
- TUBA1A (tubulin alpha 1a)
- TUSC3 (tumor suppressor candidate 3)
- UCHL1 (ubiquitin C-terminal hydrolase L1)
- VIM (vimentin)
- VTCN1 (V-set domain containing T cell activation inhibitor 1)

Decreased expression (120):
- SPINK1 (serine peptidase inhibitor Kazal type 1)
- HERPUD1 (homocysteine inducible ER protein with ubiquitin like domain 1)
- SCAF8 (SR-related CTD associated factor 8)
- PLK2 (polo like kinase 2)
- EHD1 (EH domain containing 1)
- TCN1 (transcobalamin 1)
- GRWD1 (glutamate rich WD repeat containing 1)
- MED1 (mediator complex subunit 1)
- TIMM9 (translocase of inner mitochondrial membrane 9)
- DNAJA1 (DnaJ heat shock protein family (Hsp40) member A1)
- RANBP2 (RAN binding protein 2)
- S100P (S100 calcium binding protein P)
- IDI1 (isopentenyl-diphosphate delta isomerase 1)
- ZFP36L2 (ZFP36 like 2 zinc finger CCCH-type)
- CCNF (cyclin F)
- TXLNA (taxilin alpha)
- MCL1 (MCL1 apoptosis regulator, BCL2 family member)
- CD24 (CD24 molecule)
- GCH1 (GTP cyclohydrolase 1)
- RRS1 (regulator of ribosome synthesis 1)
- SMAD7 (SMAD family member 7)
- HSPA2 (heat shock protein family A (Hsp70) member 2)
- RBM15 (RNA binding motif protein 15)
- AKR1B10 (aldo-keto reductase family 1 member B10)
- KLF10 (KLF transcription factor 10)
- KPNA2 (karyopherin subunit alpha 2)
- MAFB (MAF bZIP transcription factor B)
- MSH6 (mutS homolog 6)
- DDIT4 (DNA damage inducible transcript 4)
- KEAP1 (kelch like ECH associated protein 1)
- ZBTB1 (zinc finger and BTB domain containing 1)
- FOSL1 (FOS like 1, AP-1 transcription factor subunit)
- CRIP1 (cysteine rich protein 1)
- FASTKD5 (FASTK mitochondrial RNA regulator 5)
- TBC1D4 (TBC1 domain family member 4)
- CDC25A (cell division cycle 25A)
- EIF4A1 (eukaryotic translation initiation factor 4A1)
- AURKA (aurora kinase A)
- NUP62 (nucleoporin 62)
- NUP98 (nucleoporin 98 and 96 precursor)
- ID1 (inhibitor of DNA binding 1)
- CKS2 (CDC28 protein kinase regulatory subunit 2)
- TP53BP2 (tumor protein p53 binding protein 2)
- UTP3 (UTP3 small subunit processome component)
- ACTN1 (actinin alpha 1)
- CCL20 (C-C motif chemokine ligand 20)
- FOXO1 (forkhead box O1)
- IGHD (immunoglobulin heavy constant delta)
- CDK7 (cyclin dependent kinase 7)
- CEBPB (CCAAT enhancer binding protein beta)
- EIF5 (eukaryotic translation initiation factor 5)
- ZNF281 (zinc finger protein 281)
- ID2 (inhibitor of DNA binding 2)
- USP1 (ubiquitin specific peptidase 1)
- TFF3 (trefoil factor 3)
- HEXIM1 (HEXIM P-TEFb complex subunit 1)
- SLC7A1 (solute carrier family 7 member 1)
- DNAJB1 (DnaJ heat shock protein family (Hsp40) member B1)
- TEX10 (testis expressed 10)
- ELF1 (E74 like ETS transcription factor 1)
- IER3 (immediate early response 3)
- HMGCR (3-hydroxy-3-methylglutaryl-CoA reductase)
- GOLGA8A (golgin A8 family member A)
- ADNP (activity dependent neuroprotector homeobox)
- TGFBR2 (transforming growth factor beta receptor 2)
- BRD2 (bromodomain containing 2)
- TSC22D2 (TSC22 domain family member 2)
- PNMA1 (PNMA family member 1)
- XBP1 (X-box binding protein 1)
- TUBB4B (tubulin beta 4B class IVb)
- PPIF (peptidylprolyl isomerase F)
- CDCA4 (cell division cycle associated 4)
- SRSF2 (serine and arginine rich splicing factor 2)
- IER2 (immediate early response 2)
- CEBPA (CCAAT enhancer binding protein alpha)
- CHERP (calcium homeostasis endoplasmic reticulum protein)
- ZNF410 (zinc finger protein 410)
- RBM34 (RNA binding motif protein 34)
- MSX1 (msh homeobox 1)
- KRT10 (keratin 10)
- ISG20L2 (interferon stimulated exonuclease gene 20 like 2)
- SAMD4A (sterile alpha motif domain containing 4A)
- IER5 (immediate early response 5)
- CXCL8 (C-X-C motif chemokine ligand 8)
- DHRS2 (dehydrogenase/reductase 2)
- JMJD6 (jumonji domain containing 6, arginine demethylase and lysine hydroxylase)
- RHOB (ras homolog family member B)
- UAP1 (UDP-N-acetylglucosamine pyrophosphorylase 1)
- BLCAP (BLCAP apoptosis inducing factor)
- YTHDF2 (YTH N6-methyladenosine RNA binding protein F2)
- CHORDC1 (cysteine and histidine rich domain containing 1)
- CDKN1A (cyclin dependent kinase inhibitor 1A)
- COIL (coilin)
- TOB2 (transducer of ERBB2, 2)
- MARCKS (myristoylated alanine rich protein kinase C substrate)
- RBM39 (RNA binding motif protein 39)
- ATP1B1 (ATPase Na+/K+ transporting subunit beta 1)
- PLK1 (polo like kinase 1)
- SLC20A1 (solute carrier family 20 member 1)
- AMD1 (adenosylmethionine decarboxylase 1)
- HMOX1 (heme oxygenase 1)
- CXCL13 (C-X-C motif chemokine ligand 13)
- NRIP1 (nuclear receptor interacting protein 1)
- ARPC5L (actin related protein 2/3 complex subunit 5 like)
- MYC (MYC proto-oncogene, bHLH transcription factor)
- HMGCS1 (3-hydroxy-3-methylglutaryl-CoA synthase 1)
- ARF6 (ARF GTPase 6)
- CCNA2 (cyclin A2)
- POU2AF1 (POU class 2 homeobox associating factor 1)
- HSPH1 (heat shock protein family H (Hsp110) member 1)
- NFKBIA (NFKB inhibitor alpha)
- RRP1B (ribosomal RNA processing 1B)
- LDLR (low density lipoprotein receptor)
- CDC6 (cell division cycle 6)
- HSPA1A (heat shock protein family A (Hsp70) member 1A)
- NET1 (neuroepithelial cell transforming 1)
- UGCG (UDP-glucose ceramide glucosyltransferase)
- PPP2R5E (protein phosphatase 2 regulatory subunit B'epsilon)
- TNFAIP3 (TNF alpha induced protein 3)
- MAFF (MAF bZIP transcription factor F)
